Gene list: BRD-K78062244_STOCK1N-27488_A375_6.0_h_10.0_um
Species: Homo sapiens
Database: Harmonizome dataset LINCS L1000 CMAP Signatures of Differentially Expressed Genes for Small Molecules
Set type: small molecule perturbation
Association: gene-small molecule associations by differential expression of gene following small molecule perturbation
Measurement: gene expression by L1000 assay

Increased expression (45):
- 1060P11.3
- ABAT (4-aminobutyrate aminotransferase)
- ACKR3 (atypical chemokine receptor 3)
- ADIRF (adipogenesis regulatory factor)
- ATF3 (activating transcription factor 3)
- BHLHE40 (basic helix-loop-helix family member e40)
- BNIP3L (BCL2 interacting protein 3 like)
- BTG2 (BTG anti-proliferation factor 2)
- CCL4 (C-C motif chemokine ligand 4)
- CES1 (carboxylesterase 1)
- CXCL2 (C-X-C motif chemokine ligand 2)
- CXCL8 (C-X-C motif chemokine ligand 8)
- DDR2 (discoidin domain receptor tyrosine kinase 2)
- DHRS2 (dehydrogenase/reductase 2)
- DLK1 (delta like non-canonical Notch ligand 1)
- DUSP2 (dual specificity phosphatase 2)
- EGR1 (early growth response 1)
- ENPP1 (ectonucleotide pyrophosphatase/phosphodiesterase 1)
- EREG (epiregulin)
- ETS2 (ETS proto-oncogene 2, transcription factor)
- FOSB (FosB proto-oncogene, AP-1 transcription factor subunit)
- GLUL (glutamate-ammonia ligase)
- H1-2 (H1.2 linker histone, cluster member)
- H2BC8 (H2B clustered histone 8)
- HMOX1 (heme oxygenase 1)
- IER5 (immediate early response 5)
- JUN (Jun proto-oncogene, AP-1 transcription factor subunit)
- KCNJ2 (potassium inwardly rectifying channel subfamily J member 2)
- KDM3A (lysine demethylase 3A)
- MECOM (MDS1 and EVI1 complex locus)
- MT1M (metallothionein 1M)
- MUC16 (mucin 16, cell surface associated)
- NFKBIA (NFKB inhibitor alpha)
- NR4A2 (nuclear receptor subfamily 4 group A member 2)
- PBX3 (PBX homeobox 3)
- PEG3 (paternally expressed 3)
- PFKFB3 (6-phosphofructo-2-kinase/fructose-2,6-biphosphatase 3)
- PTN (pleiotrophin)
- PXMP2 (peroxisomal membrane protein 2)
- RBP1 (retinol binding protein 1)
- RGCC (regulator of cell cycle)
- SAT1 (spermidine/spermine N1-acetyltransferase 1)
- SCG5 (secretogranin V)
- SOX17 (SRY-box transcription factor 17)
- ZFP36 (ZFP36 zinc finger CCCH-type)

Decreased expression (46):
ACTN1, AMD1, ATOX1, BASP1, BIRC5, CANT1, CCL19, CD58, CD59, CDKN3, CST3, DKK1, FABP5, FHL1, GOLT1B, HAT1, IL6ST, IRS2, ITGA6, KRT7, LGALS1, LSM5, MARCKS, MRPS35, NME4,
NOP16, POP4, PRSS23, PTGDS, PTTG1, PYGB, QPCT, RNH1, RPS11, S100A10, SOX9, SPARC, STUB1, TBC1D4, TIMP3, TM4SF1, TMX4, TOP2A, TUBB6, URI1, VCAN
